Organism: Homo sapiens
Source: Harmonizome dataset LINCS L1000 CMAP Signatures of Differentially Expressed Genes for Small Molecules
Set type: small molecule perturbation
Association: gene-small molecule associations by differential expression of gene following small molecule perturbation
Measurement: gene expression by L1000 assay

Increased expression (135):
1060P11.3, ABCG2, ABHD4, ACAA1, ACTN1, AGT, AIF1, AK4, AKAP8, ALDH3A1, ALDH3A2, ANKRD10, APOE, ARHGEF3, ARMCX2, ARPP19, ATP6V0E2, AZIN1, BAG5, BCL2A1, BCL6, BEX4, BTG3, C1orf54, C5AR1,
CALB1, CBLL1, CBR3, CD163, CD74, CELF2, CHI3L1, CHN1, CLDN10, CLU, COPA, CPE, CTSB, CYP4B1, DNTTIP2, EPHA3, EPHX1, FABP7, FASTKD5, FOLR1, FOSL1, FOXJ3, GCA, GCLC, GLS,
GNA13, GNAI1, GNPDA1, GPM6B, GPNMB, GSPT2, H1-2, H2BC12, H2BC5, H4C8, HBEGF, HMOX1, HNMT, HSPA6, IER5, IGF1, IGFBP2, JAM2, KLHL21, KLK11, LCP1, LMO4, LYN, MAFB, MAFG,
MAP2, MCTP1, MERTK, MICB, MOXD1, NACC2, NAMPT, NGDN, NUP58, PAK6, PCP4, PDXK, PEG3, PELO, PLEKHO2, PMAIP1, PPBP, PPIF, PTGIS, PTPRO, RAE1, RAMP1, RARRES2, RASA4, RBM15,
RIOK3, RNF144A, RNMT, RPS4Y1, RRS1, RSL1D1, SAT1, SCG5, SCGB2A1, SELENOP, SFRP4, SLC7A11, SLC7A8, SMG8, SNN, SPARCL1, SPEN, SPON1, SST, STK17B, STK38L, TFB2M, TFF3, TM7SF2, TNF,
TPP1, TREM1, TSPAN7, UCHL1, UQCRH, WT1, YTHDF3, ZBTB18, ZC3H11A, ZNF263

Decreased expression (143):
- IGKC (immunoglobulin kappa constant)
- SLC38A1 (solute carrier family 38 member 1)
- PIGB (phosphatidylinositol glycan anchor biosynthesis class B)
- FBN2 (fibrillin 2)
- TGFBR2 (transforming growth factor beta receptor 2)
- TLE4 (TLE family member 4, transcriptional corepressor)
- ALCAM (activated leukocyte cell adhesion molecule)
- AQP3 (aquaporin 3 (Gill blood group))
- JPT1 (Jupiter microtubule associated homolog 1)
- AGTR1 (angiotensin II receptor type 1)
- DCPS (decapping enzyme, scavenger)
- PLK1 (polo like kinase 1)
- LGALS1 (galectin 1)
- NMI (N-myc and STAT interactor)
- PPP1R3C (protein phosphatase 1 regulatory subunit 3C)
- HLA-DQA1 (major histocompatibility complex, class II, DQ alpha 1)
- CD200 (CD200 molecule)
- INTS3 (integrator complex subunit 3)
- PCM1 (pericentriolar material 1)
- STMN1 (stathmin 1)
- CD58 (CD58 molecule)
- AK1 (adenylate kinase 1)
- FHL2 (four and a half LIM domains 2)
- RAB31 (RAB31, member RAS oncogene family)
- APOBEC3B (apolipoprotein B mRNA editing enzyme catalytic subunit 3B)
- TFF1 (trefoil factor 1)
- MAGEA6 (MAGE family member A6)
- IGHM (immunoglobulin heavy constant mu)
- IL7R (interleukin 7 receptor)
- TUBA1A (tubulin alpha 1a)
- DLC1 (DLC1 Rho GTPase activating protein)
- AXL (AXL receptor tyrosine kinase)
- AMIGO2 (adhesion molecule with Ig like domain 2)
- GNAS (GNAS complex locus)
- SFRP1 (secreted frizzled related protein 1)
- DUSP1 (dual specificity phosphatase 1)
- IGHD (immunoglobulin heavy constant delta)
- HOXC6 (homeobox C6)
- DCN (decorin)
- ENO1 (enolase 1)
- SLPI (secretory leukocyte peptidase inhibitor)
- KRT18 (keratin 18)
- MYOF (myoferlin)
- PPIE (peptidylprolyl isomerase E)
- ADGRG6 (adhesion G protein-coupled receptor G6)
- ATF5 (activating transcription factor 5)
- UAP1 (UDP-N-acetylglucosamine pyrophosphorylase 1)
- HSD17B2 (hydroxysteroid 17-beta dehydrogenase 2)
- ATP1B1 (ATPase Na+/K+ transporting subunit beta 1)
- ABCG1 (ATP binding cassette subfamily G member 1)
- MYO1B (myosin IB)
- HOXB7 (homeobox B7)
- IGLJ3 (immunoglobulin lambda joining 3)
- SEMA3C (semaphorin 3C)
- ARHGAP29 (Rho GTPase activating protein 29)
- BNIP3L (BCL2 interacting protein 3 like)
- MAP7 (microtubule associated protein 7)
- EIF5A (eukaryotic translation initiation factor 5A)
- RRAS2 (RAS related 2)
- FYN (FYN proto-oncogene, Src family tyrosine kinase)
- ARHGEF12 (Rho guanine nucleotide exchange factor 12)
- TNNC1 (troponin C1, slow skeletal and cardiac type)
- JCHAIN (joining chain of multimeric IgA and IgM)
- OSBPL8 (oxysterol binding protein like 8)
- SVIL (supervillin)
- SGK1 (serum/glucocorticoid regulated kinase 1)
- CCNB2 (cyclin B2)
- GAL (galanin and GMAP prepropeptide)
- LXN (latexin)
- KRT17 (keratin 17)
- SDC1 (syndecan 1)
- CYP3A5 (cytochrome P450 family 3 subfamily A member 5)
- RHOBTB3 (Rho related BTB domain containing 3)
- GTPBP8 (GTP binding protein 8)
- FLRT3 (fibronectin leucine rich transmembrane protein 3)
- KIF20A (kinesin family member 20A)
- WNT5A (Wnt family member 5A)
- BMI1 (BMI1 proto-oncogene, polycomb ring finger)
- LPGAT1 (lysophosphatidylglycerol acyltransferase 1)
- TRIM2 (tripartite motif containing 2)
- CAST (calpastatin)
- MICALL1 (MICAL like 1)
- KRT5 (keratin 5)
- GYG1 (glycogenin 1)
- NRP1 (neuropilin 1)
- CRYBG1 (crystallin beta-gamma domain containing 1)
- NETO2 (neuropilin and tolloid like 2)
- JADE2 (jade family PHD finger 2)
- KRT15 (keratin 15)
- ATP9A (ATPase phospholipid transporting 9A)
- ANXA3 (annexin A3)
- GPRC5A (G protein-coupled receptor class C group 5 member A)
- IGLV2-23 (immunoglobulin lambda variable 2-23)
- TPM1 (tropomyosin 1)
- CEMIP2 (cell migration inducing hyaluronidase 2)
- TMEM50A (transmembrane protein 50A)
- DDIT4 (DNA damage inducible transcript 4)
- AEBP1 (AE binding protein 1)
- PLPP2 (phospholipid phosphatase 2)
- NNMT (nicotinamide N-methyltransferase)
- IGF1R (insulin like growth factor 1 receptor)
- MET (MET proto-oncogene, receptor tyrosine kinase)
- UBE2J1 (ubiquitin conjugating enzyme E2 J1)
- PDCD4 (programmed cell death 4)
- DCAF6 (DDB1 and CUL4 associated factor 6)
- EGFR (epidermal growth factor receptor)
- TPM2 (tropomyosin 2)
- GALE (UDP-galactose-4-epimerase)
- RALB (RAS like proto-oncogene B)
- MYO6 (myosin VI)
- MAGEA3 (MAGE family member A3)
- CAV1 (caveolin 1)
- PHACTR2 (phosphatase and actin regulator 2)
- ERBB2 (erb-b2 receptor tyrosine kinase 2)
- CCND1 (cyclin D1)
- TFPI (tissue factor pathway inhibitor)
- TIPARP (TCDD inducible poly(ADP-ribose) polymerase)
- AREG (amphiregulin)
- FXYD2 (FXYD domain containing ion transport regulator 2)
- HSPB1 (heat shock protein family B (small) member 1)
- IGSF3 (immunoglobulin superfamily member 3)
- OAS1 (2'-5'-oligoadenylate synthetase 1)
- TOP2A (DNA topoisomerase II alpha)
- HOXC10 (homeobox C10)
- IGL (immunoglobulin lambda locus)
- BNIP3 (BCL2 interacting protein 3)
- LOXL2 (lysyl oxidase like 2)
- CDC20 (cell division cycle 20)
- CD24 (CD24 molecule)
- IGKV1-5 (immunoglobulin kappa variable 1-5)
- PRKCD (protein kinase C delta)
- PLBD1 (phospholipase B domain containing 1)
- PDS5A (PDS5 cohesin associated factor A)
- SLC38A2 (solute carrier family 38 member 2)
- STOM (stomatin)
- MBNL2 (muscleblind like splicing regulator 2)
- NUP88 (nucleoporin 88)
- CARD10 (caspase recruitment domain family member 10)
- PPP1R1A (protein phosphatase 1 regulatory inhibitor subunit 1A)
- TAX1BP3 (Tax1 binding protein 3)
- CAV2 (caveolin 2)
- COMMD3 (COMM domain containing 3)
- BZW2 (basic leucine zipper and W2 domains 2)

Set: BRD-K19220233_JNK-9L_BT20_24_h_1.11_um
